Gene list: CPC019 MCF7 24H-BRD-K71303366-10.0
Species: Homo sapiens
Database: Enrichr library LINCS L1000 Chem Pert
Set type: genes differentially expressed after treatment with a drug or compound
Resource: https://clue.io/

Up-regulated or higher (127):
FBXO24, SLC30A3, ARHGAP19, FGFR4, SFN, MRPL15, NR0B2, FERMT2, SRCAP, CEP85, TCP11L1, RBM6, ATXN2L, KCNJ16, SNX6, BRD3OS, PTK2B, ATP6V0E1, IGF1R, ABCC3, CCDC144A, GTF2IRD1, DPM2, AKT3, NR3C1,
LDB1, ARHGDIA, ADAR, CLN8, ANK1, NRF1, GHR, CD40, SFI1, ABCC6, EPS15L1, TAPBPL, JAG2, LEPR, INO80B, DYNC1LI2, AKIRIN2-AS1, CORO1A, CROCCP3, LST1, PMM2, SYTL2, ARHGAP11A, AKR1A1, DSG2,
EPN2, OSBPL7, ALPG, HIC2, NEU2, RELB, CHRNA2, GPD2, CCNA2, PPP2R5D, CFH, AP1S1, IL17RC, ITGB4, SPICE1, DICER1, PLS1, ADH5, PARM1, H2AX, OR1D2, PRKCI, IL1R2, ARID4B, ETV2,
BAX, AKR1C3, IMPG1, SIGLEC8, CDC20, DUSP22, KCNA3, PLGRKT, ICAM3, BNIP3, PTPRC, CHN2, PPP2R5B, KRT10, GTPBP8, GTF3A, CEBPB, CACYBP, UGT8, RPS6KB1, KNL1, DDX31, F7, CLEC16A, GFAP,
TRIM2, GALR2, CARD10, APOE, DPT, AGRN, RAB14, HUS1, PRR14, ATP6V0A1, ULK2, TTC23, NPTN, GAPDH, TADA3, RABL6, NEUROG3, IDUA, DKFZP434A062, KIF17, CLEC11A, TM4SF1, ABCF2, PKP3, MARS1,
CAPRIN1, ARHGAP22

Down-regulated or lower (63):
ANKHD1 ELF5 ANXA2 IL1B FERMT2 EIF4EBP1 C8orf44 ZC2HC1C ADAM3A CHKA ADGRE3 ARL1 DCAKD DAXX ATP2A3 GUCA2B IGFBP3 CACNG2 GFI1B TNIP1 PCM1 DDX19A COL6A1 TGFBR2 IARS2
HMGCR ALAD ADCY2 PAFAH1B3 GNPDA1 DEGS1 GIP CLDN9 EED ARIH2 FBXO11 PSME2 CDHR5 CNOT4 ALOX12 IKBKE TENT5A DDOST DUSP4 CABIN1 ANXA5 GUCY1A2 COBLL1 ANXA3 C2CD2
RFX5 RPS6 UBE3C KHDC4 STAT5B MRPL19 IFNA2 ADAM5 SATB1 EFCAB14 FGFR2 ATP6V0A2 ATP6V1D
